Organism: Homo sapiens
Source: Harmonizome dataset CM4AI KOLF21J CRISPRi Gene Perturbation Atlas
Set type: gene perturbation
Association: gene-gene perturbation associations by differential expression of gene A following perturbation of gene B
Measurement: gene expression by RNA-seq

Increased expression (252):
DNAI2, EPPIN, PCDHB4, ZNF467, TM4SF1, DPEP1, SIRPB2, DRICH1, OR10A2, ADTRP, DUSP10, UGT1A7, NXPH4, TMEM176A, SYCP1, PLVAP, CFAP74, LURAP1L, SLC6A1, USP26, SLC26A4, ADGRE3, SERPINA11, IL22RA1, WT1,
PAX9, TMEM71, KCNE2, WDR90, GNRHR, CRYGB, AVP, PRDM12, CAPS, VCX, SPHK1, MGARP, GNAT1, PCDH8, OLIG1, OLIG2, MEI1, ASB17, MT1HL1, SCNN1G, LBP, FBXO4, MYOM2, C11orf87, DNAH2,
LOC390937, TEX53, GK3, DERPC, CFAP65, GOLGA6L7, GNGT2, CAPN9, ACTA2, C20orf202, MUSTN1, TMPRSS7, ATP5MGL, ODAPH, H1-8, PNMA6F, DUSP13B, CIMIP3, LOC124906010, TMEM238L, H3C14, LHFPL7, CIBAR2, CFAP299, UBE2L5,
NEURL3, OR1C1, MIA, POGLUT1, LOC107986837, TMEM235, OLAH, TEX101, C1orf87, PRB2, RAB41, ZNF436, ESR1, INSRR, SPDYC, TREX2, ZNF441, KHDC1L, HNF1A, ACE2, LRRC73, RBM46, MTMR11, ATP2B3, EXOC3L1,
ATP13A4, FCN3, CLEC4C, TTC22, CST5, S100A14, AQP7, LRRN4, S100Z, TDRD10, TTC29, OR56A3, SLC13A2, PLA2G4D, STAB1, FBXO39, IL17REL, RSAD2, ZSCAN4, BRDT, CLIC5, SULT2A1, CBX8, ETV3L, HLA-DOB,
PRR33, IL9R, IGSF10, PLA2G12B, GPR62, PFN4, LRRC25, FSHR, NKX6-1, EPGN, C2CD4D, C2CD4B, EXD1, TEKT2, TSPAN19, KLK12, MLIP, SLC31A2, RBBP8NL, SLC7A4, CIB4, FXYD2, CD34, NKPD1, DCST1,
ASCL3, UFSP1, IL17C, TEX38, SPINK9, GOLGA8K, MAFA, SPDYE2B, GJC2, GPR179, DAND5, GH2, MRLN, SYTL4, SLC36A2, APOL6, TMPRSS13, CLMP, KLK8, BRIX1, SYVN1, SDHD, NIBAN1, SLC35A3, BCL2L12,
SSBP4, NACA, SRSF2, DHDH, ITIH5, DDX60, IL1RAPL1, CD27, ACRBP, SYTL5, MAST3, TDG, SLC26A6, SEZ6L, CFAP119, SUSD6, TSKS, PPP3R1, PER3, SNRPD3, CCNB1IP1, JHY, TMEM230, OPA1, MDC1,
POMP, RPS3A, MED22, SOHLH2, ZNF557, PUS3, SH3GL2, VPS29, GMPR2, SPCS1, NOP58, KIAA0408, TLN2, VWA1, MGAT5B, L1TD1, RBM8A, MPDU1, PRSS16, PDCD5, RBL2, PPIB, PTMA, ERG28, TSPOAP1,
GKAP1, HPS4, TSTD2, ANPEP, DGAT2, DRD4, VBP1, HRC, IGSF6, CCDC73, PDZD2, RECQL5, YARS2, SYN1, LIN7A, DNAH14, HYPK, POLR2D, CYP2J2, STK40, NDUFA7, TSPAN2, AKR1B1, RNF182, GRID2IP,
SLC9C1, POLR1B

Decreased expression (122):
- NPIPA6 (nuclear pore complex interacting protein family, member A6)
- ZEB2 (zinc finger E-box binding homeobox 2)
- ACVR1C (activin A receptor type 1C)
- SH2D6 (SH2 domain containing 6)
- GPR20 (G protein-coupled receptor 20)
- HPGD (15-hydroxyprostaglandin dehydrogenase)
- KCNIP3 (potassium voltage-gated channel interacting protein 3)
- DLX4 (distal-less homeobox 4)
- PLK5 (polo like kinase 5 (inactive))
- CHD5 (chromodomain helicase DNA binding protein 5)
- ETV7 (ETS variant transcription factor 7)
- RAMP3 (receptor activity modifying protein 3)
- MIXL1 (Mix paired-like homeobox)
- ERAP2 (endoplasmic reticulum aminopeptidase 2)
- CLEC19A (C-type lectin domain containing 19A)
- PGM5 (phosphoglucomutase 5)
- TOR4A (torsin family 4 member A)
- TXLNB (taxilin beta)
- RNF227 (ring finger protein 227)
- MINAR1 (membrane integral NOTCH2 associated receptor 1)
- ZNF221 (zinc finger protein 221)
- GC (GC vitamin D binding protein)
- RASD2 (RASD family member 2)
- SPATC1 (spermatogenesis and centriole associated 1)
- FAM107A (family with sequence similarity 107 member A)
- WNT9B (Wnt family member 9B)
- ARHGAP15 (Rho GTPase activating protein 15)
- GTSF1 (gametocyte specific factor 1)
- C1orf167 (chromosome 1 open reading frame 167)
- TMEM236 (transmembrane protein 236)
- POLR2J2 (RNA polymerase II subunit J2)
- KLHL31 (kelch like family member 31)
- INHBC (inhibin subunit beta C)
- TICAM1 (TIR domain containing adaptor molecule 1)
- HSF5 (heat shock transcription factor 5)
- HSD17B8 (hydroxysteroid 17-beta dehydrogenase 8)
- HK2 (hexokinase 2)
- CCDC152 (coiled-coil domain containing 152)
- TIGD6 (tigger transposable element derived 6)
- TSLP (thymic stromal lymphopoietin)
- C11orf42 (chromosome 11 open reading frame 42)
- KLK5 (kallikrein related peptidase 5)
- FZD9 (frizzled class receptor 9)
- FRS3 (fibroblast growth factor receptor substrate 3)
- ZBTB7C (zinc finger and BTB domain containing 7C)
- CHPF (chondroitin polymerizing factor)
- GLDC (glycine decarboxylase)
- RIMKLB (ribosomal modification protein rimK like family member B)
- HCFC1 (host cell factor C1)
- GRM7 (glutamate metabotropic receptor 7)
- ULK4 (unc-51 like kinase 4)
- RFX2 (regulatory factor X2)
- PAFAH1B1 (platelet activating factor acetylhydrolase 1b regulatory subunit 1)
- NXNL2 (nucleoredoxin like 2)
- PLPPR4 (phospholipid phosphatase related 4)
- TMEM81 (transmembrane protein 81)
- JKAMP (JNK1/MAPK8 associated membrane protein)
- HESX1 (HESX homeobox 1)
- ACSS2 (acyl-CoA synthetase short chain family member 2)
- FOXK2 (forkhead box K2)
- CSNK2A1 (casein kinase 2 alpha 1)
- TTLL7 (tubulin tyrosine ligase like 7)
- SFMBT1 (Scm like with four mbt domains 1)
- KDM5A (lysine demethylase 5A)
- ASRGL1 (asparaginase and isoaspartyl peptidase 1)
- RRM2B (ribonucleotide reductase regulatory TP53 inducible subunit M2B)
- POGLUT2 (protein O-glucosyltransferase 2)
- CLASP1 (cytoplasmic linker associated protein 1)
- GABBR2 (gamma-aminobutyric acid type B receptor subunit 2)
- UBN2 (ubinuclein 2)
- TTLL4 (tubulin tyrosine ligase like 4)
- SLC2A1 (solute carrier family 2 member 1)
- DUSP15 (dual specificity phosphatase 15)
- PROB1 (proline rich basic protein 1)
- PHLPP1 (PH domain and leucine rich repeat protein phosphatase 1)
- TTC5 (tetratricopeptide repeat domain 5)
- SPRY2 (sprouty RTK signaling antagonist 2)
- CYP27C1 (cytochrome P450 family 27 subfamily C member 1)
- AGBL5 (AGBL carboxypeptidase 5)
- PARP4 (poly(ADP-ribose) polymerase family member 4)
- SAMHD1 (SAM and HD domain containing deoxynucleoside triphosphate triphosphohydrolase 1)
- GRIK4 (glutamate ionotropic receptor kainate type subunit 4)
- HVCN1 (hydrogen voltage gated channel 1)
- EFCAB7 (EF-hand calcium binding domain 7)
- WNT5B (Wnt family member 5B)
- FILIP1L (filamin A interacting protein 1 like)
- WDR82 (WD repeat domain 82)
- FOXN2 (forkhead box N2)
- HAVCR2 (hepatitis A virus cellular receptor 2)
- ANKDD1A (ankyrin repeat and death domain containing 1A)
- FAM219A (family with sequence similarity 219 member A)
- RBP5 (retinol binding protein 5)
- ANKRD7 (ankyrin repeat domain 7)
- NETO1 (neuropilin and tolloid like 1)
- TSPEAR (thrombospondin type laminin G domain and EAR repeats)
- DLST (dihydrolipoamide S-succinyltransferase)
- MTA2 (metastasis associated 1 family member 2)
- CLIP2 (CAP-Gly domain containing linker protein 2)
- ZNF391 (zinc finger protein 391)
- ALAS1 (5'-aminolevulinate synthase 1)
- UFL1 (UFM1 specific ligase 1)
- CIP2A (cellular inhibitor of PP2A)
- INTS9 (integrator complex subunit 9)
- NEMP1 (nuclear envelope integral membrane protein 1)
- BAMBI (BMP and activin membrane bound inhibitor)
- BCL9 (BCL9 transcription coactivator)
- PKD2L2 (polycystin 2 like 2, transient receptor potential cation channel)
- RASGRP2 (RAS guanyl releasing protein 2)
- ZFYVE16 (zinc finger FYVE-type containing 16)
- ARSD (arylsulfatase D)
- FAM86B1 (family with sequence similarity 86 member B1 (gene/pseudogene))
- IRF9 (interferon regulatory factor 9)
- NAP1L5 (nucleosome assembly protein 1 like 5)
- TIGD2 (tigger transposable element derived 2)
- PLCXD3 (phosphatidylinositol specific phospholipase C X domain containing 3)
- ZNF597 (zinc finger protein 597)
- RIPOR2 (RHO family interacting cell polarization regulator 2)
- NSD2 (nuclear receptor binding SET domain protein 2)
- SORD (sorbitol dehydrogenase)
- ZNF614 (zinc finger protein 614)
- FERRY3 (FERRY endosomal RAB5 effector complex subunit 3)
- ZNF8 (zinc finger protein 8)

Gene list: PCDHB12
protocadherin beta 12. This gene is a member of the protocadherin beta gene cluster, one of three related gene clusters tandemly linked on chromosome five. The gene clusters demonstrate an unusual genomic organization similar to that of B-cell and T-cell receptor gene clusters. The beta cluster contains 16 genes and 3 pseudogenes, each encoding 6 extracellular cadherin domains and a cytoplasmic tail that deviates from others in the cadherin superfamily. The extracellular domains interact in a homophilic manner to specify differential cell-cell connections. Unlike the alpha and gamma clusters, the transcripts from these genes are made up of only one large exon, not sharing common 3' exons as expected. These neural cadherin-like cell adhesion proteins are integral plasma membrane proteins. Their specific functions are unknown but they most likely play a critical role in the establishment and function of specific cell-cell neural connections. [provided by RefSeq, Jul 2008] (NCBI Entrez Gene Database, 56124)
